# LJP005 MCF10A 3H-geldanamycin-1.11

Organism: Homo sapiens
Source: Enrichr library LINCS L1000 Chem Pert
Set type: genes differentially expressed after treatment with a drug or compound
Resource: https://clue.io/

Up-regulated or higher (110):
GPRC5B, DEFB1, IGLV1-40, MANF, PDIA3, IGHD, NUCB2, DNAJB2, IGLV2-23, UBE2C, IGLJ3, XBP1, C6orf62, TNNT1, SDF2L1, DNAJA1, P4HA2, AARS1, PPIB, IGL, SEC22B, EDEM1, KDELR3, PDIA4, CACYBP,
DDIT3, HMGCS1, SRPRA, PSIP1, H2BC8, PIR, MAGT1, HLA-DQA1, IGLL3P, PDE4DIP, SEC24A, QPRT, DNAJB9, DNAJB1, EFEMP1, IGKV1-5, TMEM97, HERPUD1, RRBP1, HSPA2, TMEM45A, ARMCX3, NIBAN1, MAOB, GLRX,
PLD3, SLC35B1, IGKV3-20, CHI3L2, PAPSS2, SERPINH1, HSPA8, PDIA6, CP, IGLV3-19, FXR1, HSPA6, SCN3A, IGKC, ACBD3, FN1, HSP90B1, GPX3, CFB, JUN, ARHGEF2, DERL2, ME1, CBR3, FBXO11,
GFPT1, MATN2, GOLPH3L, POU2AF1, EIF2AK3, CDK2AP2, JCHAIN, GUSBP11, HSPH1, SPP1, CREB3L2, IGHM, HYOU1, TMEM41B, CHORDC1, LIMCH1, CRELD2, HSPA5, BAG3, HSPB1, CALR, CST6, FICD, SDC2, SLPI,
SEL1L, IGKV4-1, HSPA1A, DNAJC3, RAD9A, HSPA13, MLLT11, CLINT1, SEC24D, APOBEC3B

Down-regulated or lower (72):
MYC, AREG, GALNT6, ZFP36L2, LGALS4, TIPARP, ANGPTL4, RARRES2, LOC728855, MRPS28, HBB, DUSP4, PRSS3, FABP4, JUNB, ADORA2B, TCIM, CD36, MX2, S100A12, TSPAN8, FOSL1, DDIT4, IRS1, EPHA2,
ITGA6, EPB41L4B, VSNL1, JADE2, CEACAM5, ELK3, TGFBR2, DUSP6, CHGB, IER3, RGS17, NFKBIA, SPRY2, ABCA8, ZFP36, NAV3, SERPINE1, EGR1, S100A8, EGR2, FLRT2, APOLD1, ADO, NKG7, TP53I3,
P2RX5, AMIGO2, IL13RA2, H2AC6, PCSK1, TFF3, ADRB2, PPBP, GDF15, HES1, MME, CCL5, CCN1, SNAP25, SERPINB6, FKBP5, ETS2, GOLGA8A, EGR3, VCAN, PHLDA1, WEE1
